MCF7 TAZEMETOSTAT 10NM 24H
Homo sapiens, Enrichr library Sciplex Drug Perturbation Signatures 2025

Set type: genes differentially expressed after treatment with a drug or compound
Resource: https://jaspar.elixir.no/

Up-regulated or higher (499):
AAGAB, ABHD2, ABTB2, ACER2, ADAMTS19, ADGRG6, ADIPOR2, ADNP, ADPGK, ADRM1, AFF1, AGO2, AKAP11, AKT2, ALDH18A1, ANAPC16, ANKRD13D, AP1M1, AQP3, ARF4, ARFGEF2, ARHGAP5, ARHGEF12, ARHGEF28, ARID2,
ARIH2, ASTN2, ASXL2, ATAD2B, ATF7IP2, ATP2A2, ATRX, ATXN7, AVL9, B4GALT1, BABAM2, BACE1, BAG1, BASP1, BAZ1A, BAZ2B, BCAS3, BCAS4, BCKDHB, BCL2L1, BICD2, BOLA1, BPNT2, BSG, BTBD7,
BTBD9, CADM1, CALU, CAPNS1, CCDC125, CCDC171, CCDC47, CCNK, CCSER1, CD164, CDC42BPA, CDK13, CDV3, CDYL2, CELSR1, CERS2, CHD8, CHST12, CHST15, CHSY1, CKAP5, CLDN4, CLIC4, CLPTM1, CNKSR3,
CNNM4, CNOT10, COA1, COBLL1, COG5, COP1, COPG2, CSTF1, CTCF, CTDSP1, CTNND2, CTSB, CTTNBP2NL, CUL2, CYB5D2, CYP1B1, CYRIB, CYSTM1, DCDC2, DDB1, DHDDS, DIAPH1, DIPK2A, DLC1, DLG1,
DLG5, DLGAP3, DNAAF9, DNMBP, DOCK6, DPP8, DSPP, DSTN, DUSP16, EEF1A2, EEIG2, EFCAB14, EFL1, EIF2AK3, EIF4G1, ELAPOR1, ELF2, ELP2, EMC3, EML4, EML5, ENSA, EPN1, ERBB4, ERC2,
ERCC1, ERO1A, ERRFI1, ESYT2, ETFA, ETV6, EZH1, FARP1, FASN, FBXO27, FBXO28, FGF12, FGF13, FLNA, FMNL2, FNDC3B, FOXN3, FOXP1, FRS2, FZR1, GALNT6, GAREM1, GATA3, GATAD2B, GIGYF2,
GNA13, GNAS, GNB1, GOLPH3, GPAA1, GPATCH2, GPBP1L1, GPC6, GPHN, GPHRA, GPR137C, GPRC5A, GREB1, GRHL2, GSTO2, GUSB, HECTD1, HERC4, HIGD2A, HIVEP3, HNMT, HNRNPR, HOOK2, HS3ST3A1, HS6ST1,
HSD17B4, IER2, IGFBP5, IGSF1, ILF3, IMMP2L, INHBA, INPP4B, INVS, IP6K1, IP6K2, IQCK, IQSEC1, ITGB5, JAK1, KANSL1L, KATNBL1, KCMF1, KCNK6, KCTD10, KDM5A, KDM5B, KIAA1958, KIF21A, KLC1,
KLHL4, KMT2C, KRT8, KSR2, LAMP2, LAPTM4B, LARGE1, LARP1, LGALS12, LITAF, LMBR1, LMF1, LMX1B, LOC102724023, LPCAT1, LPP, LSM4, LURAP1L, LYPD3, LYRM4, MACROD2, MAN2A1, MAP3K1, MARK2, MARK4,
MARVELD3, MAST4, MBOAT1, MBOAT2, MBOAT7, MBTD1, MDN1, MECP2, MED13L, MEF2A, MEGF9, MEIS1, METTL21A, MICALL2, MIDEAS, MIGA1, MKI67, MLH3, MORF4L2, MPP2, MRPL13, MSI2, MTHFD1, MTMR4, MTSS1,
MYH9, MYO15B, MYOF, N4BP2L2, NAALADL2, NAV1, NBEAL1, NCAM2, NCEH1, NCOA3, NDUFB7, NEDD4, NEDD9, NFAT5, NFE2L1, NHS, NHSL1, NINJ1, NOS1AP, NPDC1, NPEPPS, NPNT, NPRL3, NPTN, NR1D2,
NR6A1, NRG3, NT5C2, NT5C3A, NTN1, NUDT9, NUMB, NXNL2, OSGIN2, PAFAH1B1, PARD3, PARD6B, PBX1, PCYT1A, PDE8A, PDLIM1, PDLIM5, PDXDC1, PDZD8, PDZRN3, PFKFB3, PGPEP1, PI4KA, PIGU, PJA2,
PKIB, PKM, PKN1, PLD3, PLXDC2, POGZ, POLR2A, PPM1A, PPM1D, PPM1E, PPP1R12A, PPP1R12B, PPP1R13B, PRICKLE2, PRLR, PRSS23, PSD3, PSMB5, PSMD12, PTPN1, PTPRG, PTTG1IP, PXDN, RAB31, RAB3D,
RAB3GAP1, RANBP17, RAP2C, RB1CC1, RBM23, RBM47, RDX, RFC4, RFX3, RGS6, RHPN2, RIN2, RITA1, RMND5B, RNASE12, RNF115, RNF149, RNF170, RNF213, RNF216, RORA, RPL13A, RPL3, RPL35A, RPLP1,
RPS11, RPS13, RPS14, RPS17, RPS3, RPS9, RSL24D1, RUNX1, SAMD4B, SCAP, SCARB2, SDCCAG8, SDK1, SEC11A, SEMA3C, SETD2, SFTPA2, SFXN5, SGCG, SGMS1, SGSM2, SH3BP5, SIK2, SIK3, SIN3A,
SIPA1L1, SLC25A1, SLC25A25, SLC25A39, SLC25A43, SLC35F5, SLC38A10, SLC38A2, SLC6A14, SLC71A2, SLC9A2, SLX4IP, SMARCC2, SMYD3, SNAP29, SND1, SOAT1, SPAG9, SPATS2L, SPG11, SPG7, SPINT1, SPIRE1, SPNS1, SPOPL,
SPPL2A, SPRED2, SPTBN1, SPTLC2, SRRT, SSBP4, SSH1, SSH2, ST3GAL2, ST8SIA6, STAM2, STARD10, STAU1, STK24, STK40, STRN, STX12, SUCO, SULF2, SUSD6, SYNE2, TACC1, TBC1D15, TBC1D8, TEAD1,
TENM3, TET3, TEX14, TGOLN2, THRAP3, THSD4, TIMP3, TK1, TLE5, TLK2, TMBIM6, TMEM116, TMEM131L, TMEM164, TMEM245, TMTC2, TMX1, TNFRSF10B, TNFRSF11B, TNK2, TNRC18, TPD52, TPM4, TPX2, TRAFD1,
TRAPPC9, TRIM33, TRIM56, TRPM7, TRPS1, TSC2, TSPAN14, TTBK2, TTC23, TTF2, TUBGCP5, TUFT1, TULP3, TXNRD1, UBAP2, UBE2E2, UBE2H, UBE2K, UBE4A, UBE4B, UBL4A, UBR5, UBTF, UBXN4, UGDH,
UNKL, URM1, USP3, USP48, UVRAG, VAV3, VCL, VEZT, VMP1, VPS52, VPS8, WASHC4, WDR20, WDR26, WWOX, XPC, XYLT1, YME1L1, YWHAZ, YY1, ZCCHC8, ZFHX3, ZKSCAN1, ZNRF2

Down-regulated or lower (499):
ABHD11, ABR, ACACA, ACBD6, ACTG1, ACTN4, ADD1, AGAP1, AGR2, AK1, AK7, AKAP8L, AKAP9, AMBRA1, ANKFY1, ANKIB1, ANKRD11, ANP32B, AP3B1, APBB2, APPBP2, APRT, AREG, ARHGAP1, ARID1B,
ARIH1, ARL15, ARL3, ARPC1B, ARPC2, ARPP19, ARSG, ASAP1, ASCC3, ASH1L, ATAD2, ATP8B1, ATRNL1, ATXN10, ATXN2, BARD1, BBLN, BDP1, BIRC6, BLM, BLTP1, BMP7, BMPR2, BPTF, BRCA1,
BRD2, BRF1, BRIP1, BTRC, BUD23, CA12, CACNG4, CALM1, CAMKMT, CAPN7, CARMIL1, CASK, CBX1, CCAR1, CCDC91, CCND1, CCNI, CCT3, CD24, CD47, CDK19, CELF1, CELSR2, CENPP, CEP15,
CERT1, CFDP1, CHCHD2, CHCHD3, CHD1, CHD6, CHEK2, CHLSN, CLEC16A, CLOCK, CLSTN1, CLTC, CLTCL1, CMSS1, CNBP, CNOT2, CNOT6, COX6A1, COX8A, CRACD, CSE1L, CTBP2, CTSD, CUX1, CYBA,
CYFIP1, DARS1, DCAF10, DCTN4, DDOST, DDX17, DDX46, DIAPH3, DIP2B, DIP2C, DOCK1, DPH6, DPY19L4, DTD1, DYNC1H1, DYNC1I2, DYNC1LI1, DYNC2I2, ECHS1, ECPAS, EDF1, EEA1, EEF2, EIF2AK1, EIF2AK2,
EIF3A, EIF4A3, EIF4G3, EIF6, ELOF1, EMP2, ENY2, EPB41, EPB41L2, EPN2, ERBB3, ESR1, EVL, EXOC6B, EXT1, FAM117B, FAM120B, FANCA, FAU, FBXO11, FCHO2, FKBP15, FLNB, FOCAD, GABPB2,
GALNT10, GALNT15, GAN, GAPDH, GAPVD1, GATAD1, GATAD2A, GDI2, GFRA1, GHITM, GID8, GLE1, GNA14, GNAQ, GNGT1, GOLGA2, GPATCH8, GRB2, GTF2F2, GTF3C4, GUK1, H2AZ1, HACD2, HCFC1, HDGF,
HDLBP, HEATR6, HECTD4, HELB, HELZ2, HID1, HIPK2, HMGB1, HNRNPA2B1, HNRNPF, HNRNPK, HNRNPU, IFI27, IFI6, IFITM3, IGF1R, INTS6, IQANK1, IQGAP1, ITGB4, JARID2, JMJD1C, JPT1, KAT6B, KCNJ3,
KDELR1, KDELR2, KDM2A, KDM2B, KIAA0319L, KIAA1671, KLHL20, KLHL36, KMT2A, KNTC1, KPNA2, KRT18, KRT19, KRT80, KYNU, LARP4B, LCORL, LIMD1, LLGL2, LOC112694756, LRIF1, LRP1B, LRP8, LRRFIP1, LUC7L3,
MACF1, MACROD1, MAGED1, MALRD1, MAP3K20, MAP7, MAPK1, MAPK6, MAPKAP1, MARK3, MASTL, MAX, MBD5, MCMBP, MCU, MED12L, MED13, METAP2, MGA, MGAT5, MIB1, MON2, MREG, MRFAP1, MRPL41,
MRPS25, MRTFA, MTHFD1L, MYBL1, MYBL2, MYCBP2, MYT1, NAA15, NALF1, NAP1L1, NARS2, NCAPG2, NCOA2, NCOR2, NDUFAF2, NDUFB10, NEBL, NECAB1, NEK1, NFATC2IP, NFIB, NHERF1, NPAS3, NSD2, NSMCE2,
NT5DC1, NUCKS1, NUP155, NUP160, NUP210, NVL, OLA1, ORC3, OSBPL8, P4HB, PABPC1, PAIP2, PARN, PARP14, PAWR, PBX3, PCBP3, PCDH7, PCNA, PCNX4, PCSK6, PDCD11, PDE7A, PDSS2, PEBP1,
PFKL, PFN1, PGCKA1, PGK1, PHB2, PHF14, PHLPP1, PIAS1, PIEZO1, PIP5K1A, PKN2, PKP4, PLEC, POLD2, POLE2, PPDPF, PPIB, PPM1G, PPME1, PPP2R5E, PPP3CA, PPP4R3B, PRDX5, PREX1, PRIM2,
PRKAR2A, PRKCE, PRMT3, PRP4K, PRRC2B, PRXL2A, PSIP1, PSMB7, PSMD14, PTGES3, PTPN14, PTPRJ, R3HDM1, RAB14, RAB2A, RALGAPA2, RAPGEF1, RBL2, RBM10, RBM15, RBPJ, RBPMS, RC3H2, RERE, RFWD3,
RFX7, RHOBTB3, RMND1, RNASEH1, RNASEK, RNF121, RNF24, RNPS1, RPL12, RPL27A, RPL32, RPL36A, RPL4, RPL6, RPL7, RPL8, RPLP0, RPS10, RPS12, RPS16, RPS18, RPS20, RPS25, RPS6, RPS6KB1,
RPSA, RPTOR, RRBP1, RREB1, SACK1B, SACK1H, SASH1, SCAF8, SCAMP2, SCFD2, SEC13, SEC23A, SENP6, SERPINA2, SET, SETD5, SETX, SHANK2, SHTN1, SIDT1, SKA2, SLC38A1, SLC39A6, SLC4A10, SMARCD2,
SMC4, SMG1, SMURF1, SNRNP70, SNRPB, SNX24, SNX29, SNX4, SON, SPECC1, SRMS, SRPK1, SRPK2, SRRM2, SSBP3, ST8SIA4, STAT1, STC2, STX16, STXBP3, SUMF1, SYAP1, SYNGAP1, SYT1, SYTL2,
TAF4, TANK, TAOK1, TAOK3, TAPBP, TASP1, TBC1D1, TBC1D23, TBC1D9, TBL1XR1, TCF12, TET2, TFF1, TLK1, TMCC1, TMEM178B, TMEM181, TMEM64, TMSB10, TNKS, TNKS2, TNPO2, TNRC6B, TOB1, TOP1,
TOR1AIP2, TPD52L1, TPI1, TPR, TRIM14, TRIM25, TRIM44, TRIM66, TRIP12, TRPC1, TRRAP, TSR1, TTC17, TTC28, TTC3, TUBA1B, TUFM, TULP4, TXN2, TXNIP, UBB, UBC, UBE3A, UBTD2, UGGT1,
URB1, USP34, USP37, USP9X, VAMP2, VAPB, VEGFB, VKORC1L1, VPS72, VTI1A, VWA8, WAC, WDR70, YBX1, YWHAB, YWHAE, ZC3H13, ZC3HAV1, ZDHHC9, ZMYND8, ZNF292, ZNF721, ZNRF3, ZRANB3
